Signature: ESTROGEN
Organism: Homo sapiens
Source: PTMsigDB
Category: sites that change under a treatment, curated by PhosphoSitePlus

Proteins with sites that go up (5):
- NOS3 (nitric oxide synthase 3): S1177 up; PMID 11029403, 15967841
- GSK3B (glycogen synthase kinase 3 beta): S9 up; PMID 17108142, 20101232
- NCOA3 (nuclear receptor coactivator 3): S857 up; S860 up; S867 up; S543 up; S505 up; T24 up; PMID 15383283, 15808510, 17157789, 18922467
- ESR1 (estrogen receptor 1): S104 up; S106 up; S118 up; S167 up; Y537 up; S236 up; S305 up; S102 up; T311 up; S154 up; S559 up; PMID 12856811, 16076840, 8308015, 16741565, 17068199, 18372406 and 31 more
- AKT1 (AKT serine/threonine kinase 1): S473 up; PMID 15314172, 11029403, 15967841, 11731414, 17237269, 17018601 and 5 more
